Organism: Homo sapiens
Source: Enrichr library LINCS L1000 Chem Pert
Set type: genes differentially expressed after treatment with a drug or compound
Resource: https://clue.io/

Up-regulated or higher (29):
PPFIBP2, ATP6V0E1, CMAS, MSX1, KLK13, GFAP, DHRS2, PROS1, KLHL26, PROM1, ASRGL1, APC2, STK10, DPYD, IL22RA1, CTNND1, NR3C1, DTNA, ADRB3, DLEC1, SNCA, HAVCR1, ADH5, CEP43, ABCA6,
AHR, HMOX1, RGS5, CYP2W1

Down-regulated or lower (37):
- ANKRD10 (ankyrin repeat domain 10)
- ASH1L (ASH1 like histone lysine methyltransferase)
- IFNA2 (interferon alpha 2)
- CCND2 (cyclin D2)
- KLHL21 (kelch like family member 21)
- CASP10 (caspase 10)
- ANKRD36BP2 (ankyrin repeat domain 36B pseudogene 2)
- ZNHIT2 (zinc finger HIT-type containing 2)
- BRCA2 (BRCA2 DNA repair associated)
- AURKA (aurora kinase A)
- EIF4B (eukaryotic translation initiation factor 4B)
- JPT2 (Jupiter microtubule associated homolog 2)
- LPGAT1 (lysophosphatidylglycerol acyltransferase 1)
- PLEKHH3 (pleckstrin homology, MyTH4 and FERM domain containing H3)
- RAB27A (RAB27A, member RAS oncogene family)
- ECEL1 (endothelin converting enzyme like 1)
- CLCNKB (chloride voltage-gated channel Kb)
- ANO2 (anoctamin 2)
- DNTTIP2 (deoxynucleotidyltransferase terminal interacting protein 2)
- EDEM3 (ER degradation enhancing alpha-mannosidase like protein 3)
- ASGR2 (asialoglycoprotein receptor 2)
- ZNHIT6 (zinc finger HIT-type containing 6)
- AAK1 (AP2 associated kinase 1)
- GRTP1 (growth hormone regulated TBC protein 1)
- FPGS (folylpolyglutamate synthase)
- CCNC (cyclin C)
- ZNF783 (zinc finger protein 783)
- DR1 (down-regulator of transcription 1)
- AKR1C1 (aldo-keto reductase family 1 member C1)
- EFCAB11 (EF-hand calcium binding domain 11)
- ELOC (elongin C)
- CYLD (CYLD lysine 63 deubiquitinase)
- CHML (CHM like Rab escort protein)
- ZNF79 (zinc finger protein 79)
- CD55 (CD55 molecule (Cromer blood group))
- DERA (deoxyribose-phosphate aldolase)
- GTPBP1 (GTP binding protein 1)

Set: CPC007 MCF7 24H-jas07 003-10.0
